CPC020 VCAP 24H-BRD-A76019558-10.0
Homo sapiens, Enrichr library LINCS L1000 Chem Pert

Set type: genes differentially expressed after treatment with a drug or compound
Resource: https://clue.io/

Up-regulated or higher (30):
- ENPP1 (ectonucleotide pyrophosphatase/phosphodiesterase 1)
- OLFML2B (olfactomedin like 2B)
- CREBL2 (cAMP responsive element binding protein like 2)
- ARL2BP (ARF like GTPase 2 binding protein)
- ALDH3A2 (aldehyde dehydrogenase 3 family member A2)
- GNB5 (G protein subunit beta 5)
- CIZ1 (CDKN1A interacting zinc finger protein 1)
- ARHGAP28 (Rho GTPase activating protein 28)
- PRPF4 (pre-mRNA splicing tri-snRNP complex factor PRPF4)
- DCAF11 (DDB1 and CUL4 associated factor 11)
- ING1 (inhibitor of growth family member 1)
- CR2 (complement C3d receptor 2)
- DSG2 (desmoglein 2)
- B3GALT2 (beta-1,3-galactosyltransferase 2)
- EP400 (E1A binding protein p400)
- CA12 (carbonic anhydrase 12)
- AKT1 (AKT serine/threonine kinase 1)
- NAXD (NAD(P)HX dehydratase)
- CHRDL1 (chordin like 1)
- SYTL2 (synaptotagmin like 2)
- BATF (basic leucine zipper ATF-like transcription factor)
- CDC14B (cell division cycle 14B)
- FBXO9 (F-box protein 9)
- ZKSCAN5 (zinc finger with KRAB and SCAN domains 5)
- PPARG (peroxisome proliferator activated receptor gamma)
- INF2 (inverted formin 2)
- NOTCH1 (notch receptor 1)
- CDKN2D (cyclin dependent kinase inhibitor 2D)
- CBFA2T2 (CBFA2/RUNX1 partner transcriptional co-repressor 2)
- CEP72 (centrosomal protein 72)

Down-regulated or lower (16):
ABCC8, ACTL8, ADCY2, ATP2A3, BCL6, BOP1, C6orf62, CAPNS1, CAPRIN1, CCND3, CYB5B, EID1, EIF4EBP1, EPB41L2, GABBR1, GYS1
